# Carboplatin-6 mg/kg in Saline-Rat-Liver-3d

Organism: Rattus norvegicus
Source: Enrichr library DrugMatrix
Set type: genes differentially expressed in rat or human cells and tissues after a compound
Resource: https://ntp.niehs.nih.gov/drugmatrix/

Up-regulated or higher (284):
Abcb11, Abhd14b, Acaa2, Acad8, Acadm, Acox1, Acsl4, Adh1c, Adi1, Agxt2, Ahcy, Akr1a1, Akr7a3, Alb, Ammecr1l, Anpep, Apcs, Apoa1, Apoa2, Apoa5, Apoc1, Tat, Atp5mc2, Atp5pb, Atp6ap2,
Azgp1, Bcap31, Bola1, Bri3, Bsg, Btf3, Bzw1, C1qbp, C5h1orf210, Ca5a, Calm2, Carhsp1, Cd63, Cdc42, Cdh17, Cdkn1a, Cdo1, Cela1, Cept1, Cert1, Chd4, Cideb, Cisd1, Cldn3, Clpx,
Cmbl, Comt, Cops9, Cox19, Cox5a, Cpb2, Cpq, Cpt1a, Crem, Crym, Csrp1, Cstb, Ctsh, Cyb5a, Cyp2a2, Cyp2c11, Cyp2c22, Cyp2c6, Cyp2f4, Cyp3a18, Dcxr, Ddx1, Depp1, Dio1, Dmac1,
Dnase1l3, Uox, Dpys, Dram2, Egfr, Ei24, Eif4e2, Enc1, Ephx1, Erp29, Fabp7, Farsb, Fcgrt, Fkbp1a, Fmo1, Fmo5, Fzd5, G6pc1, Gadd45gip1, Gamt, Gc, Gchfr, Gck, Gda, Gjb1,
Glmp, Gnmt, Golga7, Grpel1, Gsr, Gsta2, Gstm1, Gstp1, Gstt3, Gypc, Haao, Hacl1, Hadh, Hao2, Herpud1, Hhex, HIST1H4B, Hoga1, Hp, Hprt1, Hsd17b6, HSD3B, Htra1, Ibsp, Icam1,
Immt, Insig2, Ip6k2, Isca2, Itih3, Itpa, Ivns1abp, Kansl2, Kat2b, Pnp, Kynu, Lage3, Lamtor1, Ldha, Ldhal1, LOC120101643, Lrp11, Lypla2, Maob, Map2k5, Marchf6, Masp1, Mbl1, Mgmt, Mif,
Mpst, Mrpl15, Mrpl17, Mrps25, Mrps33, Mrps7, Msrb1, Mtch2, Ndel1, Ndufa5, Ndufaf8, Ndufb11, Ndufb8, Ndufs7, Nedd4, Nipsnap1, Nipsnap3a, Nit2, Nlgn2, Npc2, Npm1, Nr0b2, Nr1h4, Nr3c1, Nrep,
Osbpl9, Papss2, Pbld1, Pck1, Pdia5, Pdlim1, Pecr, Pemt, Pfdn1, Pgam1, Pkdcc, Plbd2, Plg, Pnrc1, Pnrc2, Pc, Pon1, Popdc2, Ppp1cc, Ppp1r3c, Prdx1, Prdx4, Proc, Psma1, Psma6,
Psmd3, Psme1, Pttg1ip, Pxmp4, Pyroxd2, Rab11a, Rack1, Raly, Rbp1, Rdh7, RGD1309362, RGD1561181, RGD1564906, RGD1565889, Rheb, Rnf5, Rnf8, Rpl10, Rpl10a, Rpl12, Rps10, Rps15, Rps19, Rps20, Rps6,
Rraga, RT1-Da, Sar1b, Sccpdh, Sdf4, Sec11a, Serpina10, Serpina3n, Shmt2, Sigmar1, Slc16a1, Slc22a1, Slc22a7, Slc25a3, Slc66a2, Slco1a1, Smad5, Smim7, Snx3, Sod1, Sparc, Spp2, Srsf5, Ssna1, Stac3,
Stbd1, Stmp1, Stradb, Stt3b, Stx18, SULT1C1, Sult1e1, Tarbp2, Tars1, Timm23, Tmed10, Tmem14c, Tmem50a, Tmt1a, Tmub1, Tob2, Tsc22d3, Tsku, Ttc1, Ttc13, Ubl4a, Ugdh, Ugt2b15, Uqcrc2, Urah,
Vdac2, Vps25, Vtn, Wbp2, Wfdc2, Xylb, Ypel3, Zfhx4, Zfyve21

Down-regulated or lower (316):
Rpl29, G0s2, UGT1A6, Adtrp, Enpp3, Canx, Tmem183a, Ak2, P4hb, Gdf15, Mgst1, Plau, Pitrm1, Mpp1, Jade1, Irak1, Tmem135, Slc25a10, Txnip, Wbp1l, Lgals8, Tst, Wdr83os, Rnf130, Eef1b2,
Nudt4, Dynlt3, Fasn, Cuta, Son, Baat, Reep6, Auh, Rps3a, Tsc22d1, Cmc1, Copb2, Rpsa, Pitpnb, Pxmp2, Ubqln1, Rpl18, Scp2, Ca3, Ssx2ip, Atp6v0b, Plpp3, Selenop, Nme2, Psma5,
Pcbp1, Hdip1, Cyp1a2, Hsd17b12, Oaf, Cyp51, Ndufb7, Zfp36l1, Chchd3, Hibadh, Srd5a1, Tm9sf2, Park7, Mgat3, Esd, Vegfa, Tmed7, Ran, Fth1, Ets2, Sypl1, C4bpa, Nop9, Txn1, Akr1c3,
Tmpo, Hnrnpk, Dpp4, Aif1, Lcn2, Fam120a, Ugp2, Pgcka1, Rab6a, Idi1, Rarres2, Tmem248, Rrbp1, Man1a1, Pgap6, Atp5mc3, Cth, Memo1, Naxd, Rbm8a, Jun, Hrg, Fabp1, Yars1, Ip6k1,
Ndufb5, Fgb, Pklr, Tmem176a, Acads, Pmpca, Wsb2, Sult1a1, Rida, Id2, Os9, Amfr, Nfib, Rab5if, Btg2, St3gal6, Perp, Ube2f, Cdc50a, Serpina3c, Hspa5, Ncl-ps1, Dgat2, Hsd17b10, Atp5mc1,
Mrps5, Lipc, Sult2a1, Pdia3, Washc3, Lcat, Pts, Decr1, Nsdhl, Aldh6a1, Snw1, Tpt1, C9, Prelid1, Cyp2e1, Fads2, Adhfe1, Cd302, Pah, Rrp7a, Tm4sf4, Alcam, Slc25a25, Sert1, Mrpl27,
Aox1, Rpl32, Lypla1, Glyatl2, Aadat, Rbbp7, Mvk, Kcna2, Tgoln2, Mst1, Aldh3a2, Lamp2, Hsd17b2, Adsl, Cp, Vkorc1, Selenoh, Timm10, Kank1, As3mt, C3, C5h1orf174, Prkd3, Tnfsf12, Asic3,
Pigr, Ethe1, Phb2, Cfap20, Atp5f1a, Pon2, Acadl, Ndufa3, Acat1, Atp5f1c, Swi5, Ppp2cb, Ybx3, Fbxw5, Ephx2, Rdh16, Rnase4, Selenow, Napa, Ubl3, Emc3, Pacc1, Anapc11, RGD1565157, Mgat2,
Ebp, Gls2, Atp5mf, Abcc2, Smap2, Tln2, Chpt1, Mrpl41, Mrps16, LOC120102456, Copz1, Rpl23, Ppcs, Atg12, Akr1d1, Syvn1, Akr1c14, Bach1, Tpsb2, Uqcrh, Sds, Hif1a, Gclc, Zc3h15-ps3, Ndufv2,
Retsat, Avpr1a, Itih4, Kdelr2, Rfk, Clta, Sdf2l1, Glul, Rbm25l1, Cfi, Echdc2, Ndfip1, Slc38a3, Gbe1, Kdelr1, Churc1, Fah, Il33, Ndufs2, Selenof, Rps8, Manf, Fahd2a, Orm1, Osgin1,
Sdhb, Rcl1, Pcca, Pdcd6, Ang, Ccl6, Ghdc, Rps17, Ybx1, Gk, Rps11, Fetub, Vmp1, Hmgcs1, Erlin1, Tacr1, Serpina3m, A2m, Mgat4b, Acadvl, Agt, Ssr3, Dusp2, Pabir1, Furin,
Msmo1, Plaat3, Ltap1, Mvd, Pdia4, Rbis, Acly, Hmgn1, Fmo3, Echs1, Eci3, Prph, Gsta3, Myd88, Rnaset2, Cdh1, Acsl1, Tmem150a, Uso1, Serping1, Cul3, Secisbp2l, Timm8a1, Hal, Prlr,
Suclg1, Acss2, Gabarap, Cox7b, Cpn1, Slc27a2, Mrpl18, Etfb, Vps51, Tbca, Nos2, Inhbe, Glod5, Tollip, Hspe1, Prodh2
